# BRD-K58191509_-666_MCF7_6.0_h_10.0_um

Organism: Homo sapiens
Source: Harmonizome dataset LINCS L1000 CMAP Signatures of Differentially Expressed Genes for Small Molecules
Set type: small molecule perturbation
Association: gene-small molecule associations by differential expression of gene following small molecule perturbation
Measurement: gene expression by L1000 assay

Increased expression (27):
TIMM9, ASS1, STK10, IKZF1, NAMPT, TLE1, TRIM2, ARG2, SCUBE2, HCAR3, ASNS, NPTX2, H2AC6, CTH, PNMA8A, PPP2R5E, FCGBP, DDIT4, TSC22D3, 1060P11.3, QPRT, LPCAT1, WARS1, CHAC1, H2BC5,
MAP1B, PEG10

Decreased expression (38):
AGT, ALDH1A1, ANPEP, ANXA1, CAB39, CD52, CRIM1, CRISP3, CTSZ, DKK1, DUSP10, ECM1, FOSL1, GLIPR1, HBEGF, HOPX, HOXC6, KLK10, KLK11, KRT6B, KYNU, LHFPL6, NUP88, PDE4B, PDLIM5,
RRP8, S100A2, SATB1, SERPINB2, SPRR3, SRC, TBC1D31, TCF4, TM4SF1, TNS3, TPPP3, TRPS1, UQCRFS1
